KW-2449
Homo sapiens, Enrichr library LINCS L1000 Chem Pert Consensus Sigs

Set type: genes differentially expressed after treatment with a drug or compound
Resource: https://maayanlab.cloud/sigcom-lincs/#/Download

Up-regulated or higher (243):
AAMDC, ABAT, ABLIM1, ACAT2, ACOX2, ACSL3, ACTA2, ACTG2, ACTN1, ADARB1, ADGRF5, ADH1B, ADIPOQ, ADIRF, AHNAK2, AK4, ALCAM, AMIGO2, AMOTL2, ANXA1, ANXA3, AOC3, AP1M2, AREG, ARHGAP29,
ARL6IP5, ARMCX1, ATP1B3, ATP5IF1, ATP5MF, AZGP1, BASP1, BEX1, BEX4, BMP4, BTG2, C7, CALD1, CAVIN1, CCDC85B, CCL19, CCNB2, CCND2, CD36, CD52, CDC42EP3, CDH1, CDKN1A, CDKN2A, CES1,
CES2, CETN2, CHRDL1, CNIH4, CNN1, COL4A3, COL4A5, COL4A6, COL9A2, COX17, COX7B, CRYAB, CSRP1, CST3, CTNND1, CXCL10, CXCL11, CXCL12, CXCL9, CYP51A1, DEGS1, DES, DHCR24, DHCR7, DPM3,
DSP, EAPP, EFNA1, EHD1, EIF5A, EPB41L4B, EPCAM, EPS8L2, ERBB4, ERG28, F2R, FABP4, FADS2, FAM114A1, FAM162A, FBP1, FDFT1, FHL1, FILIP1L, FLNA, FLNB, FLRT3, FOXA1, FRMD4B, GALNT11,
GATA6, GBP1, GGPS1, GMFG, GNAS, GNG11, GPX1, GPX2, GPX3, GSTM3, GTF2H5, GUK1, GZMK, HACD1, HBZ, HLA-DPA1, HMGCS1, HOXB13, HSD17B6, IDI1, INSIG1, IQGAP2, ITGB7, JUP, KLK2,
KLK3, KRT14, KRT18, KRT7, KRT8, LAMA5, LBH, LGALS2, LGMN, LIMCH1, LMNA, LMOD1, LSM5, LSS, LXN, MAGED2, MAMLD1, MANSC1, MAP7, MARCKS, ME1, MFAP5, MGP, MGST2, MGST3,
MICAL2, MRPL23, MRPS16, MRPS33, MSMO1, MSRB2, MT1E, MYH11, MYO6, NACC2, NDUFAB1, NDUFB1, NDUFB2, NEBL, NELL2, NME4, NMU, NOX4, NSDHL, NUPR1, NXN, PAH, PALLD, PCP4, PDCD6,
PDGFC, PEG10, PEG3, PFKL, PHACTR2, PHLDA2, PHYH, PIEZO1, PIN1, PLN, POLR2L, POMZP3, PPP1R9A, PRKAR2B, PSCA, PTGER4, PTGIS, PYGB, RAP2A, RDH11, RHOD, RHOF, RNASE6, RPS27L, RRAS,
S100A14, SAMD4A, SC5D, SCD, SEC61G, SELENOW, SERF2, SERPINB5, SESN1, SFRP1, SH3BGRL, SLC22A3, SLC37A1, SLC38A1, SLC39A6, SNRPG, SORBS1, SORBS3, SOX9, SPINT2, SPTSSA, SQLE, STK26, TBC1D9, TCEAL2,
TFF1, TFF2, THBS1, TM4SF1, TM7SF2, TMEM134, TMSB15A, TNFSF4, TOB1, TOX3, TSPYL4, TST, TUBB6, TXNIP, UBL5, WFDC1, ZBED2, ZNHIT1

Down-regulated or lower (248):
ABHD3, ADAM12, ADGRG2, ADM, ADPGK, AIM2, AKR1C1, AKR1C2, AMDHD2, ANKRD10, ANPEP, APEX1, ARHGAP26, ARHGAP32, ASRGL1, AZIN1, BIN1, BLM, BPGM, C4BPA, CA12, CA2, CASP7, CCL20, CD248,
CD320, CD74, CDC45, CDCA4, CDH6, CDK5RAP2, CEMIP, CFI, CH25H, CHI3L1, CHL1, CHN1, CHRNA3, CHST11, CIRBP, CLASRP, CLCA1, CLDN10, CNOT2, CNOT4, CNPY3, COL18A1, COL1A2, COL21A1, COL2A1,
COL5A1, COL5A3, COL6A1, COL6A2, COL6A3, COPS7A, COXFA4L2, CRISPLD2, CXCL1, CXCL14, CXCL5, CXCL6, CXCL8, CYB5R1, DAXX, DCLRE1C, DDX11, DEPTOR, DIO2, DIRAS3, DLC1, DLK1, DNMBP, DST, DTL,
EDN3, EDNRB, EEF1D, EGR3, EIF3D, ELOVL2, EMX2, ENO2, ENPP2, ERGIC3, EYA2, F13A1, FAF1, FCGR2C, FCGR3B, FGFR3, FKBP11, FNDC3A, FOXD1, GEM, GFPT2, GLUL, GPI, GPM6B, GPNMB,
HELLS, HEY1, HILPDA, HMGB1, HMOX1, HOMER2, HOXB7, HOXC10, HOXC6, HS2ST1, HSPA2, HSPA6, HSPA8, IFITM1, IGFBP5, IL13RA2, IL1R1, IL7, IMP4, KCNJ15, KCNJ2, KIT, LAMA2, LAMA4, LEF1,
LIF, LPAR1, LRP4, LRRC17, LTF, LYPD1, MAGEB2, MAN1C1, MAP1A, MAST2, MBOAT7, MCM5, MCM6, MET, MMP1, MMP12, MMP13, MMP3, MOXD1, MSX1, MUC4, MUC5B, MX1, NBPF10, NID1,
NOTCH3, NPM1, NPTX2, OLFML2B, OXA1L, P2RX5, P3H2, PAMR1, PCBP1, PCOLCE, PCSK5, PDE4DIP, PDGFD, PENK, PEX5, PHB2, PI3, PLEKHA5, PLIN2, PLIN3, PLPP3, POLE2, POLR1E, POPDC3, PRRX1,
PSMC3IP, PTCH1, PTPRG, PTPRZ1, PUF60, RBMX, RCAN1, RCBTB2, RELB, RFC2, RGS3, ROBO1, RUBCNL, SALL1, SATB2, SCG2, SCGB1A1, SEC14L1, SEL1L3, SEMA3A, SEMA4C, SERINC5, SERPINA1, SERPINB3, SERPINB4,
SERPINH1, SHMT2, SHROOM2, SIRT3, SLC16A6, SLC26A3, SLC27A3, SLC2A5, SLC47A1, SLIT2, SLPI, SMAGP, SMYD2, SNAP25, SORL1, SPATS2L, SPINK5, SPON2, SRPX2, STC1, STX18, SUV39H1, TBX2, TCN1, TEAD4,
TFAP2C, TGFBI, THY1, TIAM1, TIPIN, TMEM176B, TNC, TNFAIP6, TNFRSF1A, TPBG, TRAF3IP2, TRIB2, TSPAN7, TUBB, TUBB2B, TUBB3, TWIST1, TXNL4B, WNT5A, XRCC5, YWHAE, ZHX2, ZNF586
